Gene list: CPC006 NCIH1694 6H-BRD-K73261812-10.0
Species: Homo sapiens
Database: Enrichr library LINCS L1000 Chem Pert
Set type: genes differentially expressed after treatment with a drug or compound
Resource: https://clue.io/

Up-regulated or higher (142):
- ABCD3 (ATP binding cassette subfamily D member 3)
- ABHD2 (abhydrolase domain containing 2, acylglycerol lipase)
- ADAMTS7 (ADAM metallopeptidase with thrombospondin type 1 motif 7)
- ADH5 (alcohol dehydrogenase 5 (class III), chi polypeptide)
- ADM (adrenomedullin)
- AKAP13 (A-kinase anchoring protein 13)
- AKAP7 (A-kinase anchoring protein 7)
- ALDH3B1 (aldehyde dehydrogenase 3 family member B1)
- ANAPC5 (anaphase promoting complex subunit 5)
- ANK2 (ankyrin 2)
- AP3D1 (adaptor related protein complex 3 subunit delta 1)
- APMAP (adipocyte plasma membrane associated protein)
- APOB (apolipoprotein B)
- APOOL (apolipoprotein O like)
- ARAP2 (ArfGAP with RhoGAP domain, ankyrin repeat and PH domain 2)
- ARHGAP25 (Rho GTPase activating protein 25)
- ARHGAP35 (Rho GTPase activating protein 35)
- ARHGEF17 (Rho guanine nucleotide exchange factor 17)
- ARID4B (AT-rich interaction domain 4B)
- ARPC4 (actin related protein 2/3 complex subunit 4)
- ASAH1 (N-acylsphingosine amidohydrolase 1)
- ASMT (acetylserotonin O-methyltransferase)
- ATAD2 (ATPase family AAA domain containing 2)
- ATG3 (autophagy related 3)
- ATG9A (autophagy related 9A)
- ATP2A3 (ATPase sarcoplasmic/endoplasmic reticulum Ca2+ transporting 3)
- ATP2B1 (ATPase plasma membrane Ca2+ transporting 1)
- ATP6V0E1 (ATPase H+ transporting V0 subunit e1)
- B4GALT1 (beta-1,4-galactosyltransferase 1)
- BARD1 (BRCA1 associated RING domain 1)
- BUB1 (BUB1 mitotic checkpoint serine/threonine kinase)
- C11orf71 (chromosome 11 open reading frame 71)
- CAPN10 (calpain 10)
- CAPZA2 (capping actin protein of muscle Z-line subunit alpha 2)
- CBLL1 (Cbl proto-oncogene like 1)
- CD86 (CD86 molecule)
- CDK12 (cyclin dependent kinase 12)
- CDKN1C (cyclin dependent kinase inhibitor 1C)
- CENPM (centromere protein M)
- CENPN (centromere protein N)
- CEP135 (centrosomal protein 135)
- CEP72 (centrosomal protein 72)
- CERS4 (ceramide synthase 4)
- CGGBP1 (CGG triplet repeat binding protein 1)
- CHCHD7 (coiled-coil-helix-coiled-coil-helix domain containing 7)
- CHD3 (chromodomain helicase DNA binding protein 3)
- CHD8 (chromodomain helicase DNA binding protein 8)
- CHRNB1 (cholinergic receptor nicotinic beta 1 subunit)
- CPS1 (carbamoyl-phosphate synthase 1)
- CPS1-IT1 (CPS1 intronic transcript 1)
- CREB3L1 (cAMP responsive element binding protein 3 like 1)
- CSN1S1 (casein alpha s1)
- CUL5 (cullin 5)
- DBH (dopamine beta-hydroxylase)
- DDR2 (discoidin domain receptor tyrosine kinase 2)
- DDX31 (DEAD-box helicase 31)
- DGCR6L (DiGeorge syndrome critical region gene 6 like)
- DRAM1 (DNA damage regulated autophagy modulator 1)
- DSP (desmoplakin)
- DYRK2 (dual specificity tyrosine phosphorylation regulated kinase 2)
- EIF2B3 (eukaryotic translation initiation factor 2B subunit gamma)
- EIF3M (eukaryotic translation initiation factor 3 subunit M)
- ELAVL2 (ELAV like RNA binding protein 2)
- ELK4 (ETS transcription factor ELK4)
- ELOC (elongin C)
- EN2 (engrailed homeobox 2)
- ENC1 (ectodermal-neural cortex 1)
- ENTPD4 (ectonucleoside triphosphate diphosphohydrolase 4)
- EPB41L2 (erythrocyte membrane protein band 4.1 like 2)
- EPS8 (EGFR pathway substrate 8, signaling adaptor)
- EPS8L1 (EPS8 signaling adaptor L1)
- ERAP1 (endoplasmic reticulum aminopeptidase 1)
- FAM135A (family with sequence similarity 135 member A)
- FAM149B1 (family with sequence similarity 149 member B1)
- FOSL1 (FOS like 1, AP-1 transcription factor subunit)
- FSTL3 (follistatin like 3)
- FZD1 (frizzled class receptor 1)
- FZD10 (frizzled class receptor 10)
- GAP43 (growth associated protein 43)
- GART (phosphoribosylglycinamide formyltransferase, phosphoribosylglycinamide synthetase, phosphoribosylaminoimidazole synthetase)
- GATA3 (GATA binding protein 3)
- GFAP (glial fibrillary acidic protein)
- GNAI3 (G protein subunit alpha i3)
- GNL3L (G protein nucleolar 3 like)
- GOLGA3 (golgin A3)
- GORASP2 (golgi reassembly stacking protein 2)
- HDC (histidine decarboxylase)
- HEY1 (hes related family bHLH transcription factor with YRPW motif 1)
- HIPK3 (homeodomain interacting protein kinase 3)
- HSD17B14 (hydroxysteroid 17-beta dehydrogenase 14)
- HTT (huntingtin)
- IFNA2 (interferon alpha 2)
- IGF2R (insulin like growth factor 2 receptor)
- IGFALS (insulin like growth factor binding protein acid labile subunit)
- IL22RA1 (interleukin 22 receptor subunit alpha 1)
- INHBE (inhibin subunit beta E)
- IPO4 (importin 4)
- ITGB3 (integrin subunit beta 3)
- ITGB5 (integrin subunit beta 5)
- KCNJ1 (potassium inwardly rectifying channel subfamily J member 1)
- KRT10 (keratin 10)
- KRT5 (keratin 5)
- LAMA4 (laminin subunit alpha 4)
- LILRB3 (leukocyte immunoglobulin like receptor B3)
- MRPL24 (mitochondrial ribosomal protein L24)
- NPBWR2 (neuropeptides B and W receptor 2)
- NR2F6 (nuclear receptor subfamily 2 group F member 6)
- NRP2 (neuropilin 2)
- NVL (nuclear VCP like)
- OAZ2 (ornithine decarboxylase antizyme 2)
- OGT (O-linked N-acetylglucosamine (GlcNAc) transferase)
- PDE4DIP (phosphodiesterase 4D interacting protein)
- PIGF (phosphatidylinositol glycan anchor biosynthesis class F)
- PMP22 (peripheral myelin protein 22)
- PNLIPRP2 (pancreatic lipase related protein 2 (gene/pseudogene))
- PPFIBP2 (PPFIB scaffold protein 2)
- PPIA (peptidylprolyl isomerase A)
- PTPN22 (protein tyrosine phosphatase non-receptor type 22)
- PTPRJ (protein tyrosine phosphatase receptor type J)
- RARB (retinoic acid receptor beta)
- RBM6 (RNA binding motif protein 6)
- RPS16 (ribosomal protein S16)
- SGF29 (SAGA complex associated factor 29)
- SKA1 (spindle and kinetochore associated complex subunit 1)
- SLC66A2 (solute carrier family 66 member 2)
- SND1-IT1 (SND1 intronic transcript 1)
- SNTB2 (syntrophin beta 2)
- TBC1D1 (TBC1 domain family member 1)
- TBC1D4 (TBC1 domain family member 4)
- TG (thyroglobulin)
- TMEM230 (transmembrane protein 230)
- TNFRSF25 (TNF receptor superfamily member 25)
- UTP25 (UTP25 small subunit processome component)
- XPNPEP2 (X-prolyl aminopeptidase 2)
- ZNF132 (zinc finger protein 132)
- ZNF783 (zinc finger protein 783)
- ZNF787 (zinc finger protein 787)
- ZNF79 (zinc finger protein 79)
- ZNHIT2 (zinc finger HIT-type containing 2)
- ZNHIT3 (zinc finger HIT-type containing 3)
- ZNHIT6 (zinc finger HIT-type containing 6)
- ZSCAN16 (zinc finger and SCAN domain containing 16)

Down-regulated or lower (100):
- ANKRA2 (ankyrin repeat family A member 2)
- DFFB (DNA fragmentation factor subunit beta)
- ZNF821 (zinc finger protein 821)
- CFLAR (CASP8 and FADD like apoptosis regulator)
- CEP85 (centrosomal protein 85)
- KIAA0509
- KAT6A (lysine acetyltransferase 6A)
- CTNND1 (catenin delta 1)
- RFC5 (replication factor C subunit 5)
- PARP1 (poly(ADP-ribose) polymerase 1)
- CMPK1 (cytidine/uridine monophosphate kinase 1)
- PRKAR1A (protein kinase cAMP-dependent type I regulatory subunit alpha)
- EXOG (exo/endonuclease G)
- PRPF40A (pre-mRNA processing factor 40A)
- FAM53B (family with sequence similarity 53 member B)
- CPNE3 (copine 3)
- ID2 (inhibitor of DNA binding 2)
- GATA2 (GATA binding protein 2)
- CUTA (cutA divalent cation tolerance homolog)
- ALX3 (ALX homeobox 3)
- EIF4EBP1 (eukaryotic translation initiation factor 4E binding protein 1)
- PRKCD (protein kinase C delta)
- DHDDS (dehydrodolichyl diphosphate synthase subunit)
- ZNF862 (zinc finger protein 862)
- BCAT1 (branched chain amino acid transaminase 1)
- XRCC4 (X-ray repair cross complementing 4)
- ITCH (itchy E3 ubiquitin protein ligase)
- ITGB4 (integrin subunit beta 4)
- TOMM34 (translocase of outer mitochondrial membrane 34)
- OSBPL7 (oxysterol binding protein like 7)
- ABHD17A (abhydrolase domain containing 17A, depalmitoylase)
- CYLD (CYLD lysine 63 deubiquitinase)
- C3 (complement C3)
- NUBP2 (NUBP iron-sulfur cluster assembly factor 2, cytosolic)
- ATN1 (atrophin 1)
- ATXN1 (ataxin 1)
- COL18A1 (collagen type XVIII alpha 1 chain)
- BGN (biglycan)
- TATDN2 (TatD DNase domain containing 2)
- MICALL1 (MICAL like 1)
- IPO7 (importin 7)
- TES (testin LIM domain protein)
- IFT122 (intraflagellar transport 122)
- TCF21 (transcription factor 21)
- INO80B (INO80 complex subunit B)
- EVL (Enah/Vasp-like)
- LDHC (lactate dehydrogenase C)
- NR3C2 (nuclear receptor subfamily 3 group C member 2)
- HIC2 (HIC ZBTB transcriptional repressor 2)
- ECPAS (Ecm29 proteasome adaptor and scaffold)
- BTD (biotinidase)
- DNAJB6 (DnaJ heat shock protein family (Hsp40) member B6)
- GNPDA1 (glucosamine-6-phosphate deaminase 1)
- FGA (fibrinogen alpha chain)
- PRMT2IP (PRMT2 interacting protein)
- ARID1A (AT-rich interaction domain 1A)
- FKBP1A (FKBP prolyl isomerase 1A)
- ATG4A (autophagy related 4A cysteine peptidase)
- ASPH (aspartate beta-hydroxylase)
- FGFR4 (fibroblast growth factor receptor 4)
- CADM4 (cell adhesion molecule 4)
- ATP6V0C (ATPase H+ transporting V0 subunit c)
- OR1D2 (olfactory receptor family 1 subfamily D member 2)
- IKBKB (inhibitor of nuclear factor kappa B kinase subunit beta)
- ARHGEF2 (Rho/Rac guanine nucleotide exchange factor 2)
- CCNH (cyclin H)
- CETN3 (centrin 3)
- DHX38 (DEAH-box helicase 38)
- COL4A3 (collagen type IV alpha 3 chain)
- ADI1 (acireductone dioxygenase 1)
- ARHGEF10 (Rho guanine nucleotide exchange factor 10)
- CASP6 (caspase 6)
- APOC1 (apolipoprotein C1)
- TUBB6 (tubulin beta 6 class V)
- NRXN2 (neurexin 2)
- CDC23 (cell division cycle 23)
- GPX1 (glutathione peroxidase 1)
- GRIA4 (glutamate ionotropic receptor AMPA type subunit 4)
- KYAT3 (kynurenine aminotransferase 3)
- BEX4 (brain expressed X-linked 4)
- GALE (UDP-galactose-4-epimerase)
- PYCR3 (pyrroline-5-carboxylate reductase 3)
- RELB (RELB proto-oncogene, NF-kB subunit)
- NR3C1 (nuclear receptor subfamily 3 group C member 1)
- FCER1G (Fc epsilon receptor Ig)
- ARFGAP1 (ARF GTPase activating protein 1)
- CHST3 (carbohydrate sulfotransferase 3)
- CYP2E1 (cytochrome P450 family 2 subfamily E member 1)
- ZNF83 (zinc finger protein 83)
- AOX1 (aldehyde oxidase 1)
- FOLR1 (folate receptor alpha)
- KIAA0319L (KIAA0319 like)
- AOAH (acyloxyacyl hydrolase)
- TCF3 (transcription factor 3)
- ADAM22 (ADAM metallopeptidase domain 22)
- ELAVL1 (ELAV like RNA binding protein 1)
- JADE2 (jade family PHD finger 2)
- RAB31 (RAB31, member RAS oncogene family)
- IL6ST (interleukin 6 cytokine family signal transducer)
- GABRR2 (gamma-aminobutyric acid type A receptor subunit rho2)
